# valproic acid-1665

Organism: Homo sapiens
Source: Harmonizome dataset CMAP Signatures of Differentially Expressed Genes for Small Molecules
Set type: small molecule perturbation
Association: gene-small molecule associations by differential expression of gene following small molecule perturbation
Measurement: gene expression by microarray

Increased expression (99):
EGFR, ANKRD26, LMNB1, LYPD1, ZNF821, ASAP3, ZSCAN12, IFIH1, CRTC1, KIF5C, MAGI1, CDKN1C, MAP3K12, ZCCHC24, PTCH1, UBE2I, ZNF589, ZNF165, GM2A, SEC63, PKD1, DGKE, WIPI1, SYT17, CAVIN1,
LZTS3, FA2H, FYN, REEP1, MAPT, PTPRA, IL4R, EXTL3, VGF, PPP2R3A, PRPH, BLVRA, HLA-F, DOK1, EFNB3, KDM7A, GPC4, SMCO4, RCAN1, NMT2, TESC, BEX4, KCNS3, CFAP70, TIMELESS,
GLRX, MC1R, FGD1, STON1, SAFB2, ZMYM6, CEMIP, DAPP1, FSCN1, MECOM, IKBKE, SHFL, ZNF573, PRDX2, HFE, CDH8, SERPINB9, EPOR, RAB11B, SNTA1, ULBP2, KCTD17, CA11, MTSS1, SFI1,
PLXNA1, MET, TMEFF1, PDK2, MDM2, GADD45G, PML, ACADS, HTRA2, ASPHD1, STAG3L4, CCDC28B, SPOCK3, ARF6, SOX12, FER, CASKIN2, FAM174B, SGSM3, RIPK2, TBX5, PDGFB, MUC3A, MBNL2

Decreased expression (98):
ZNF324, H2AC14, CTAGE9, ENTR1, PRKAR1B, EPPK1, WDR91, ALOX12P2, NBEAL2, TMEM184C, ARHGAP5, MVD, ANP32A-IT1, C3orf52, GRHL2, BCL9, DUSP13B, ZNF205, INSIG2, MITF, H2AC16, IRF2BP1, GMIP, TMEM39B, NPFFR1,
BCL7A, NCALD, NUDT13, HOXC10, THRAP3, SH2D4A, CDC42EP1, KBTBD11, CIC, SNAI2, ZNF747, MAP3K20, LYPD3, RPS6KA4, GPATCH3, FAAP24, TRPM4, ITPA, DFFB, CUL9, PLD2, MYO1D, C19orf73, URB2, RBM42,
AKR1C2, PHACTR4, TPRA1, LRRC61, MBTD1, SIGIRR, THBS3, ZCWPW1, VWA1, INPP5J, CEP85, BCL2L2, RAB3IL1, CAMK1, TRIM25, MAFB, CA5BP1, ZSCAN26, MEFV, FRAT1, FAM174C, CCDC9, URGCP, TAF13, LOC257152,
PIP5K1C, TFAP4, CLCN5, CCP110, MTNAP1, ATXN2, STBD1, RPS6KC1, ZNF141, INTS14, TRAIP, RABL3, BAP1, DDX31, EFHD1, DCAF10, RASA2, GNG7, ZNF696, ZNF408, LOC390998, SCML2, XRCC3
